# CPC011 VCAP 24H-troxipide-10.0

Organism: Homo sapiens
Source: Enrichr library LINCS L1000 Chem Pert
Set type: genes differentially expressed after treatment with a drug or compound
Resource: https://clue.io/

Up-regulated or higher (40):
- TRAPPC6A (trafficking protein particle complex subunit 6A)
- CLEC11A (C-type lectin domain containing 11A)
- CCDC144A (coiled-coil domain containing 144A)
- NPRL3 (NPR3 like, GATOR1 complex subunit)
- CASKIN2 (CASK interacting protein 2)
- PIGF (phosphatidylinositol glycan anchor biosynthesis class F)
- ARID4B (AT-rich interaction domain 4B)
- HLF (HLF transcription factor, PAR bZIP family member)
- BRD3OS (BRD3 opposite strand)
- CACTIN (cactin, spliceosome C complex subunit)
- AIPL1 (AIP like 1 HSP90 co-chaperone)
- NUP210 (nucleoporin 210)
- LSM14A (LSM14A mRNA processing body assembly factor)
- C2orf72 (chromosome 2 open reading frame 72)
- BHLHE40 (basic helix-loop-helix family member e40)
- ARHGEF3 (Rho guanine nucleotide exchange factor 3)
- PROS1 (protein S)
- DNAI2 (dynein axonemal intermediate chain 2)
- BTG3 (BTG anti-proliferation factor 3)
- ADH5 (alcohol dehydrogenase 5 (class III), chi polypeptide)
- AAGAB (alpha and gamma adaptin binding protein)
- BBS4 (Bardet-Biedl syndrome 4)
- SPAG7 (sperm associated antigen 7)
- PEA15 (proliferation and apoptosis adaptor protein 15)
- SHTN1 (shootin 1)
- OGT (O-linked N-acetylglucosamine (GlcNAc) transferase)
- GPR161 (G protein-coupled receptor 161)
- CD84 (CD84 molecule)
- PIK3R3 (phosphoinositide-3-kinase regulatory subunit 3)
- PTPRB (protein tyrosine phosphatase receptor type B)
- MARS1 (methionyl-tRNA synthetase 1)
- ME2 (malic enzyme 2)
- KDELR2 (KDEL endoplasmic reticulum protein retention receptor 2)
- ATP11B (ATPase phospholipid transporting 11B (putative))
- ANKRA2 (ankyrin repeat family A member 2)
- SOS2 (SOS Ras/Rho guanine nucleotide exchange factor 2)
- KLF9 (KLF transcription factor 9)
- PLS1 (plastin 1)
- ATOSB (atos homolog B)
- DIMT1 (DIM1 rRNA methyltransferase and ribosome maturation factor)

Down-regulated or lower (33):
- ACTN4 (actinin alpha 4)
- ADRB2 (adrenoceptor beta 2)
- AKT1 (AKT serine/threonine kinase 1)
- ANAPC5 (anaphase promoting complex subunit 5)
- ANK2 (ankyrin 2)
- ANKRD2 (ankyrin repeat domain 2)
- CDKN2D (cyclin dependent kinase inhibitor 2D)
- CETN3 (centrin 3)
- CHMP6 (charged multivesicular body protein 6)
- CIAO3 (cytosolic iron-sulfur assembly component 3)
- CNOT4 (CCR4-NOT transcription complex subunit 4)
- COX6B1 (cytochrome c oxidase subunit 6B1)
- DDB2 (damage specific DNA binding protein 2)
- DNAAF2 (dynein axonemal assembly factor 2)
- DUSP3 (dual specificity phosphatase 3)
- FXR1 (FMR1 autosomal homolog 1)
- GABBR2 (gamma-aminobutyric acid type B receptor subunit 2)
- GRID2 (glutamate ionotropic receptor delta type subunit 2)
- HNRNPA3 (heterogeneous nuclear ribonucleoprotein A3)
- IGHM (immunoglobulin heavy constant mu)
- IL1B (interleukin 1 beta)
- LAGE3 (L antigen family member 3)
- PSMG1 (proteasome assembly chaperone 1)
- RRP12 (ribosomal RNA processing 12 homolog)
- SMNDC1 (survival motor neuron domain containing 1)
- SNCA (synuclein alpha)
- SPTAN1 (spectrin alpha, non-erythrocytic 1)
- TGFBR2 (transforming growth factor beta receptor 2)
- TPD52L2 (TPD52 like 2)
- ZSCAN12 (zinc finger and SCAN domain containing 12)
- ZSCAN16 (zinc finger and SCAN domain containing 16)
- ZYX (zyxin)
- ZZEF1 (zinc finger ZZ-type and EF-hand domain containing 1)
